Gene list: GSE181959 3 V 2 DEXTRAN MOUSE
Species: Mus musculus
Database: Enrichr library RummaGEO DrugPerturbations 2025
Study: GSE181959
Set type: genes differentially expressed after treatment with a drug or compound
Resource: https://rummageo.com/

Up-regulated or higher (1447):
Cplx1, Nmnat2, Ercc1, Ppp1r26, Adra2a, Orai2, Gng3, Icosl, Syt2, Ncdn, Oprl1, Dleu7, Agtrap, Hk1, Ttll3, Cdh19, Crispld2, Gdi1, Tubal3, Sstr1, Slc17a6, Gabrg1, Inafm2, Irs4, Hoxa11,
Hoxd3, Spry2, Esyt2, Cacna1c, Pygo2, Spred3, Cygb, Nlgn3, Ggps1, Il17rc, Dok3, Scrg1, Napb, B4galt3, Ntaq1, Fam3b, Gpr62, Olfml3, Zdhhc13, Isl2, Reep2, Ryr2, Apba1, Guca2b, Mapk4,
Cyth3, Foxd3, Slc4a3, LOC728743, Dbh, Unc13a, Arsj, Unc45a, Gipc2, Gys1, Nrxn3, Rxfp3, Epdr1, Kcnu1, Nmur2, Tigit, Pkm, Musk, Arl2bp, Elfn2, Gpa33, Tlcd3b, Gpr173, Tmem63c, Zfand5,
Bex3, HLA-DMA, Xkr4, St6gal2, Epha5, Map1s, Lad1, Dcst1, Stk39, Tmem130, Fchsd1, Thy1, Adamdec1, Shc4, Cwh43, Nemp2, Tnfrsf4, Zfp703, Pbxip1, APOBEC3H, Ca1, Actn1, Frmpd1, Jakmip3, Ppp1r14d,
Resp18, Gal3st4, Cacna2d1, Chrna6, Sez6, Gabrg3, Cds1, Tubb4a, Spock2, Mapkapk3, Tnc, Dmkn, Sv2c, Cdh8, Arhgef18, Cacna1b, Cbarp, Gnao1, Mybl2, Ptprs, Catsper4, Tmem74, Entr1, Zfp827, H1f10,
Sema3e, Strip2, Amph, Hspb1, Tubb3, Pfkp, Ccdc8, Tmem59l, Grik3, Cyb561d1, Cldn11, Plcb3, Hdgfl3, Zfp462, Kcnc2, Ildr1, Tsc22d4, Tspan6, Erich3, Cntn5, Cnih2, Fgfbp1, Tmc4, Pnma2, Scel,
Tmsb4x, Pgs1, Mtcl3, Podxl2, Aopep, Sema3c, Lrrtm1, Eif5a2, Pik3r3, Arl8a, Gnal, Mrtfa, Rnasel, Fzd3, Map6, Arln, Lama5, Myzap, Sp2, Aldh1a3, Prkd2, Vipr2, Dnm3, Abca7, Nell1,
Efnb2, Ceacam18, Sybu, Drc4, Frmpd4, Dpp6, Cers5, Gng4, C1qtnf3, Larp6, Fblim1, Chd5, Pkp3, Rap1gap2, Scn9a, Nlgn2, Bcas1, Clip3, Cacnb3, Celf6, Scg5, Rasgef1a, Dnajc6, Ltbp1, Zfp346,
Ifrd1, Ablim1, Ddx25, Rit2, Clgn, Itga3, Phox2a, Htr2b, Dlx1, Atp5if1, Tmem132c, Edn2, Abca12, Sncb, Grk3, Scml4, Avil, Fgl2, Cacnb1, Tfcp2l1, Kcnj12, Rilpl1, Gzmk, Tspan15, Slc39a13,
Rhoj, Golga7b, Hlx, Fstl5, Ptprz1, Alk, Elmod1, Gjd2, Cdkn2b, Ier3, Ssbp4, Ano9, Atoh1, Tmem117, Pde1b, Spire2, Celf3, Cdx2, Vat1l, Atmin, Spindoc, S100a13, Morn4, Usp35, Hmgcll1,
Glod5, Ccser1, Cbln2, Tmem196, Sox10, Hmx3, Ppp2r2b, Ntsr1, Dctn6, Morc3, Mfsd6l, Atp2b1, Mrps25, Boc, Inpp5j, Myh6, Ampd3, Epb41l4a, Hid1, Cacng7, Ap1m2, Fbxo41, Btbd3, Il20ra, Drc2,
Zdhhc20, Dkk3, Psd4, Slc24a2, Neurl1a, Kank4, Rnf182, Slc9a1, Radil, Sertad4, Doc2b, Evpl, Hoxa3, Hs3st5, Tpcn2, Jaml, Slc7a9, Jpt1, Far1, Tdrd6, Nipal4, Spint1, Eya1, Syt16, Slc6a17,
Rbpjl, Chrna3, Sbno2, Ccdc170, Serpinb5, Rassf1, Hpcal4, Clnk, Ccdc9b, Cdh20, Cbfa2t3, Snrnp70, Celsr3, Plcb4, Elapor2, Lrch1, Mapk10, Bard1, Gpsm1, Rtn1, Ctnnd2, Pofut2, Tle3, Lrrc75a, Coprs,
Scn11a, Cysrt1, Cerk, Ina, Xkr6, Ffar2, Dner, Adra2c, Nfkb2, Rab44, Wdr47, Frmd3, Aldoa, Gjb3, Dusp18, Adam8, Rasd2, Efcab3, Myt1l, Tra2a, Mdp1, Slc8a2, Gpr20, Afap1, Setd7,
Camk1g, Htr3a, Nrsn2, Cdx1, Npdc1, Lrrc3b, Fbxw10, Vip, Abl1, Kcnj11, Tlx2, Rftn1, Casz1, Pnma8a, Gucy2c, Fbxl19, Il17rd, Tmem54, Sertm1, Sack1e, Entpd2, Diras1, Snai3, Uaca, Gins2,
Zfp239, Rnf227, Lgi4, Insm1, Cend1, Liph, Adora2b, Sh3rf1, Tcf7l2, Elovl4, Bex2, Dzip1l, Sgcb, Tpd52, Antxr1, Tmod2, Phldb1, Eid2, Dlgap3, Kctd10, Hcn4, Rab6b, Ngb, Dtx3, Tnip2,
Sipa1l2, Camk2a, Prss57, B4galt6, Crybg2, Scmh1, Slc22a17, Gsdmd, Mllt11, Wls, Lime1, Rasgrf2, Arhgdig, Mgat3, Arl2, Gltp, Bnc2, Il10rb, Cdk5r1, Rnf112, Svep1, Ceacam16, Slitrk1, H3c13, Ptgdr,
Rbfox1, Kcnk9, Sox21, Svop, Klhl1, Brd9, Elmo1, Epha8, Syn2, Slc6a14, Brinp1, Pkn3, Oxtr, Trp53bp1, Abcc1, Camk2d, Stmn2, Hnrnph1, Septin5, Adamts20, Ripor1, Prdm14, Apba2, St3gal6, Dsc3,
Fkbp1b, Sema3b, Htr4, Rgl2, Nptxr, Lpar1, Usp51, Tead1, Slc12a2, Ace, Galr1, Tmem238l, Drc12, Dlx2, Spaca4, Cntfr, Slc6a19, Mcrs1, Tac1, Pcdha10, Lrrc1, Rbp2, Rab15, Galnt16, Ppy,
Unc80, Rab33a, Fbln7, Prph, Tmprss5, Leng9, Cibar2, Csrnp3, Plekha5, Rprm, Kit, Slc38a1, Atp8a2, Ogdhl, Hand2, Fbll1, Zfp536, Atp6v1g2, Cadm3, Klf5, Aknad1, Tnfrsf9, Slc51b, Vim, Myh7b,
Megf8, Csmd1, Nipsnap2, Phc2, Irf1, Itga5, Jund, Ikzf2, Kcnh1, Catsperh, Twist2, Zcchc12, Map2, Clstn1, Cbln4, Sgip1, Kcnc1, Nrg2, Dennd2d, Ucp2, Rnf145, Cdk16, Enah, Septin8, Ggt7,
Pcdh9, Fgf14, Fosl2, Panx1, Gsg1l, Tap1, Pirt, Gpc3, Casp2, Fer1l6, Lamb1, Rin2, Cbln1, Grk2, Cdc14a, Clec2l, Rab9b, Gria2, Wtip, Nog, Pkd1, Grin1, Mapt, Pcdhb14, Chgb,
Zfp202, Kcng4, Oaz2, Necap2, Tpsg1, Shisa7, Cldn15, Sptbn1, Sh2d7, Cdh23, Add2, Itpk1, Rcan3, Dab2ip, Hmcn2, Abcg4, Vil1, Spint2, Cybc1, Chn1, Lmtk3, Znrf1, Zfp532, Dgka, Myo16,
Ctnnal1, Dgkh, Kcnb2, Aktip, Insl6, Syt7, Gprasp2, Dpysl5, Shisa2, Lrrc4b, Tpo, Sh2d3c, Igsf8, Map3k12, Hrc, Gap43, Snph, Rgs17, Prr15l, Bcl11b, Calml4, Amer3, Bfsp1, Fry, Kcne3,
Nkpd1, Ing1, Ctnna2, Grp, Tcerg1l, Ntng1, Ccdc134, Pnma8b, Emilin3, Myef2, Trib2, Thsd4, Adcyap1r1, Fam43a, Slc7a14, Mfap2, Foxd2, Gnai2, Unc13d, Epha10, Ttyh3, Pde1c, Cnpy1, Jazf1, Dip2a,
Pdgfra, L3mbtl4, Nedd9, Sh3bp4, Il4, Samd14, Fam169a, Crtac1, Gnaz, Pkn1, Pak1, Fank1, Rnf228, Hand1, ZNF205, Ablim2, Gls, Ppp2r2c, Lysmd2, Dusp26, Sav1, Irf8, Abi1, Lrrc10b, Ca12, Trim31,
Pdgfa, Lrfn2, Eps8l3, Sphkap, Faim2, Mgp, Fbxo32, Sult4a1, Oxct1, Dagla, Cuedc1, Cmtm5, Nrsn1, Cdkn1b, Dcp1a, Igsf21, Stmn1, Dlgap4, Otp, Pde7a, Scg3, Basp1, Clvs1, Camta1, Pdyn,
Slc18a3, Syngr1, Ubxn10, Scgn, Fam221a, Sez6l2, Card19, Gas2l2, Syp, Reep1, Arfip2, Ptges3l, Asb11, Pcdhgc4, Usp11, Slc9a2, Smpx, Gnb3, Spry1, Hs3st2, Lsamp, Zdhhc15, Actb, Sytl2, Bmp3,
Bsn, Fam131b, Prkar1b, Dbndd2, Pard6g, Slc2a3, Pcdh10, Pde5a, Syt11, Slc10a4, Fam163a, Pgr, Dpep2, Spata6, Tmem181a, Ppp1r12c, Cacna2d2, Mapk7, Tmeff1, Tceal3, Clip2, Hoxa5, Donson, Misp3, Mrln,
Kcnj3, A4galt, Ube2ql1, Unc5b, Msi1, Ddr1, Odad1, Syngr3, Ppfia3, Rapsn, Bcan, Asxl3, Col4a2, Coro1b, Cdhr1, Cd9, Nkain1, Trio, Flrt3, Ackr4, Slc39a5, Osbpl10, Col9a2, Ssc5d, Ihh,
Stx3, Slc25a36, Tes, Zscan18, Syce1l, Nalcn, Smim24, Arhgef2, Carmil2, Alpi, Pyy, Anln, St6galnac5, Rhov, Papss1, Plekhn1, Lrrc19, Specc1l, Lrp1b, Rab3c, Txnip, Tnni1, Nrtn, Il36b, Katnb1,
Tmod1, Plekhg2, Gnl1, Ovol2, Fbxl16, Slc18a2, Ndrg4, Tenm4, Ank2, P2ry6, Etv1, Ktn1, Foxf1, Magi2, Prrt2, Pdgfrb, Eef2k, Kndc1, Snap25, Ncam1, Sorcs1, Trim40, Arfgef3, Kcnq2, Baiap3,
Cebpd, Syt4, Mapk3, Ntrk3, Pitx1, Kitl, Rhpn1, Rspo2, Vcan, Bend5, Rufy2, Nsg1, Crtam, Eno2, Ermn, Rtn4r, Thbs3, Ephx4, Prkca, Ggt5, Ksr1, Gdf5, Tnik, Ms4a14, Gdpd2,
Sgca, Tmem179, Apcdd1, Nrarp, Pdgfb, Tmem145, Cmtm3, Cdkn1c, Rab39b, Syn1, Tmem121, Atp1b2, Grm7, Gpr156, Cadm4, Stk25, Pcsk1, Ano8, Csf2, Nalf1, Tanc1, Oxct2a, Pip5k1c, Necab2, Ska1,
Rab19, Sorl1, Mapk8ip1, Bbs12, Mmp2, Chrnb4, Il19, Sobp, Ttc9b, Adgrb2, Kcnq3, Gipr, Ptchd1, Chrnb1, Cst6, Pax8, Elavl2, Myo7b, Sh3gl3, Pianp, Nexmif, Tspan3, Evi5l, Jph4, Chrm2,
Oprk1, Actn3, Mab21l1, Brinp3, Pip5k1b, Wdsub1, Rnf220, Lgals3, Cep126, Gprasp1, Erln, Galnt9, Trp53i11, Mybpc2, Elavl4, Htr2a, Tm4sf20, Dnm1, Dgkb, Plscr3, Ephb3, Slc13a1, Vwa5b1, Fam78b, Slc5a7,
Cplx2, Mgat5b, Eef1a2, Vps4a, Zfp354c, Artn, Pacs1, Sestd1, Lrrc36, Ptprn, Cd200, Lmx1a, Abcc8, Map1a, Snap91, Scrt1, Gpr22, Ajap1, Rere, Bean1, Myo5a, Cnst, Gnb1, Mcf2l, Vstm2l,
L1cam, Asphd2, Spock1, Gpr3, Gask1b, Astn1, Tnk1, Ano1, Oscp1, Atp11a, App, Inppl1, Filip1l, Capn1, Hap1, Kcnmb4, Cdhr5, Slc35e4, Fgf13, Chst1, Zc2hc1a, Fxyd5, Elavl3, Kcnh6, Erich4,
Mical1, Btnl2, Cyba, Vdr, Ahnak, Zfp821, Marchf9, Arhgef28, Add1, Tph1, Plscr4, Zfp641, Arhgef16, Macroh2a2, Impa2, Pkmyt1, Sema3f, Lgals4, Cracd, Cox17, Gpr35, Phf1, Stmn4, Pla2g2c, Dlg5,
Adgrb3, Gli2, Celf4, Ifngr1, Mtmr11, Kif1a, Cd63, Ankrd9, Entpd3, Trpm6, Cpne4, Megf10, LOC728392, Pabpc1l2b, Pnma3, Acap3, Tmem240, Zswim6, Khsrp, Ctdsp2, Psmb10, Krt222, Igfbp5, Ccdc68, Ppp1r15a,
Mapk8ip3, Ano2, Trim29, Zdhhc1, Zdhhc23, Rabl6, Tcaf1, Robo2, Bcl2l14, Slc16a5, Armc5, Anks6, Stmn3, Agpat1, Fam162b, Hpgds, Spmip6, Igsf3, Dscaml1, Lrfn5, Slitrk3, Stxbp1, Itga6, Traf3ip2, Klrb1,
Adam15, Pak3, Rflnb, Tnnt3, Fbxo5, Shc2, Dctn1, B3gat1, Fhod3, Adam22, Ten1, Atp2b3, Dclk1, Scn2a, Pfkfb4, Actl6b, Brinp2, Tecpr1, Osbpl5, Ggta1, Ndn, Sez6l, Pak1ip1, Itln1, Acvrl1,
Gulp1, Jph3, Phox2b, Fxyd7, Gadd45a, Clasp2, Ttyh1, Nos1, Col11a1, Klc1, Ptgir, Map7d2, Vamp2, Adap1, Smim22, Igf2bp1, Mpp2, Ist1, Ptprn2, Prr36, Klf2, Tspan13, Sema4f, Gabbr1, Parp8,
Plch2, Gabrg2, Phgr1, Myl12b, P3h3, Kcns2, Tmc1, Cdk5r2, Ncs1, Mbp, Zfyve16, Jag2, Clec12b, Paqr4, Nell2, S100a6, Sgpp2, Krtap3-1, Alkal2, Tmem198, Nefm, Spmip11, Osmr, Nav1, Plpp7,
Tnfsf13b, Kctd8, Arl14, Hcn2, Tmem132b, Tagln3, Mxra8, Itga7, Psmb8, Hmx2, Stx6, Plce1, Adam11, Itprid2, Tia1, Fgf12, Synpr, Mllt6, Smim17, Psd2, Ccdc112, Tmigd1, Scnn1b, Efnb1, Dscam,
Guca2a, Cacng5, Ikbip, Stx1a, Otud7b, Ebf4, Dlg4, Kcna4, Gnb5, Srarp, Lonrf2, Rgmb, Bicd1, Rimkla, Madcam1, Spdef, Ddah2, Pgap4, Camk2n2, Cpt1c, Enkd1, Dock3, Slc37a1, Rbfox3, Tmem35a,
Ccdc177, Gpr162, Begain, Bcl9, Islr2, Nherf4, Adgrb1, Neurod1, Itpr3, 6430548M08Rik, Omg, Colq, Ldaf1, Mvb12b, Iqsec3, Ift43, Dync1i1, Tshz3, Dda1, Tspan17, Plp1, Gab2, Grb10, Garem2, Nhs,
Tap2, Olfm1, Tuba1a, Insyn2b, Myo15b, Maoa, Plgrkt, Unc5c, Rbm11, Crip1, Mlxip, Eno3, Fam237b, Fbxo28, Epn2, Sv2b, Abcc9, Epsti1, Cers1, Ehbp1l1, Abr, Lingo2, Col16a1, Ms4a8a, Matk,
Timp2, Bdkrb1, Epb41l1, Nbl1, Gdap1, Smpd3, Crmp1, Ltbp3, Ptprr, Cdh12, Calb2, St18, Insyn1, Nox1, Samd1, Sox2, Wars1, Galnt7, Ralgds, Ccdc85a, Slc29a4, Disp2, Mapk8ip2, Relb, Ap1s2, Ccdc184,
Plppr3, Cdc25a, Prmt2, Dpysl2, Crocc2, Arrb1, Pold3, Adgra1, Iqcj, Cadps, Mep1a, Nmu, Ttc22, Zfp46, Muc13, Efr3b, Negr1, Ctbp1, Esrra, Scg2, Cdhr2, Zfp219, Sfxn3, Gsg1l2, Prkcq,
Gcg, Slc35d3, Pla2g3, Cntn1, Ovol1, Ahi1, Cacna2d4, Asic4, Ids, Slc5a1, Fez1, Phyhipl, Cckbr, Npy2r, Rab37, Ndrg1, Penk, Vsnl1, Clrn3, Ppp1r36, Upp1, Fkbp10, Nptx2, Cthrc1, Aplp1,
Tom1l2, Abcc5, Igsf9, Aatk, Slc45a1, Adgrd1, Dpep1, Chrm4, Chst5, Igf2bp2, Slit3, Arhgap22, Col6a1, Glipr2, Dlk1, Ino80e, Bmp4, Mst1r, Col5a2, Myo9a, Gprc5b, Ccdc92, Ifit2, Capn9, Gramd1b,
Usp13, Atp2a3, Tiparp, Mier2, Chl1, Kcng1, Ppfia4, Brsk1, Lrp8, Tead3, Vstm2b, Azin2, Lzts2, Kif5a, Mkrn1, Nrg3, Eif4e3, Lpcat4, Fut8, Lrrn2, Maneal, Fgfr1, Atcay, Ano5, Rims2,
Rprml, Cntnap2, Islr, Cchcr1, St14, Nxph3, Radx, Ankrd12, Akap7, Tmem200c, Tmprss4, Hoxa10, Bdkrb2, Upk1a, Trpc1, Impact, Ppp2r5b, Ajm1, Plxna3, Nap1l2, Slc2a13, Hey2, Cdr2l, Tcf21, Rasl12,
Bmal2, Tafa1, Traf7, Plagl1, Myo1a, Cdkn2d, Scn5a, Syt13, Prdm4, Coro2a, Tceal5, Pdzd4, Slc7a3, Kcnj8, Armcx1, Gprin1, Pcsk1n, Pcbp3, Nin, Fhl1, Bcl2l11, Scamp2, Tex15, Sv2a, Stk32c,
Adamtsl4, Galnt5, Mvp, Ache, Clxn, Nkx3-2, Smarca1, Igf1r, Ascl1, Ano7, Prune2, Hace1, Zfp804a, Glp2r, Pnma8c, Edil3, Fcrlb, Mtcl1, Arhgap33, Slc5a5, Tdrd12, Nxph4, Micall2, Syt6, Rhbdl3,
Ntrk2, Chst11, Phc1, Fbxo16, Gdap1l1, Sema4b, Ppip5k1, Vstm2a, Clvs2, Ralyl, Pcsk2, Auts2, Rarg, Mark2, Spire1, Cpa3, Il17d, Pak5, Cers4, Ndst4, Gpr160, Fbln2, Rtl3, Gpr179, Cacna1h,
Nsg2, Nkx2-2, Nck2, Grpr, Tmem158, Brsk2, Gria4, Sorcs2, Pfn2, Hoxb3, Anks1b, Lrguk, Syndig1l, Npas4, Mdfi, Scin, Trim16, Ppp1r9b, Slc25a35, Numbl

Down-regulated or lower (30):
Abcb11, Aifm1, Amacr, Bet1, Bmp10, Camk1d, Crot, Scp2, Decr2, Elovl2, Fam149a, Ftcd, Gldc, Gpx6, Hdlbp, Klkb1, Lactb2, Lman1, Myo1b, Nadk2, Nqo2, Pdilt, Pkhd1, Pnkd, Saa4,
Sec63, Serpina7, Slc27a2, Steap3, Tmem86b
